Organism: Homo sapiens
Source: Enrichr library LINCS L1000 Chem Pert Consensus Sigs
Set type: genes differentially expressed after treatment with a drug or compound
Resource: https://maayanlab.cloud/sigcom-lincs/#/Download

Up-regulated or higher (245):
ACSL4, ACTA1, ACTA2, ACTC1, ADH5, ADIPOQ, ADIPOR2, AGAP1, AGR2, AGTR1, AKR1B1, AKR1B10, AKR1C1, AKR1C2, AKR1C3, ALDH1A3, ALDH2, ALDH3A1, AMIGO2, AMOTL2, ANGPT1, ANXA3, ARMCX2, ASAH1, ASPH,
ATP2A3, ATP9A, AUTS2, AZGP1, BACE2, BASP1, BCOR, BET1, BTG1, CADM1, CASD1, CAVIN1, CBLB, CCN1, CD200, CD36, CD59, CDC45, CDKN2A, CFD, CFH, CHCHD7, CHMP4A, CLC, CLU,
CNN2, COCH, COL4A5, COL4A6, COLEC12, CP, CPS1, CRIP1, CSRP2, CST1, CST4, CST7, CYB5A, CYBA, CYP26A1, DACT1, DBI, DCK, DCLK1, DEPTOR, DHFR, DHRS2, DICER1, DLX2, DNAJC15,
DOCK10, DPYSL3, DSE, EDN1, EFEMP1, EFHD1, EIF1AY, EIF2S3, ENPP2, FABP5, FBXO11, FCER1A, FGF13, FOXA1, FST, FUT9, FZD5, G3BP1, GAS2, GATA6, GINS2, GNAI1, GNG11, GOLT1B, GPR18,
GSTT1, HACD1, HACD2, HACD3, HAS2, HMGB1, HMGB3, HMGN2, HMMR, HNMT, HNRNPA2B1, HNRNPF, HNRNPH3, HPGD, HSBP1, HSPA8, IARS2, ID2, ID4, IFITM1, IFITM2, IFITM3, IKZF1, INSM1, IRF7,
KCNE4, KDELR3, KDM5D, KIF20A, KLK11, KRT18, KRT19, KRT23, KRT8, LANCL1, LCK, LEPR, LGALS3BP, LITAF, LMCD1, LOX, MAP7, MARCKS, MARCKSL1, MCCC2, MCM4, MCM5, MDFIC, MRPS16, MRPS28,
MTCL1, MYL12B, MYRF, NID2, NPDC1, NPR3, NQO1, NR2F1, OASL, OPN3, PAX6, PCLAF, PCNA, PDCD6, PDGFD, PEG10, PHACTR2, PHYH, PIEZO2, PIP, PLAGL1, PLCXD1, PLPP1, PLPP2, PLS3,
PNRC1, POLR2L, PPARG, PRDX1, PRSS23, PSCA, PSIP1, PTGIS, PUF60, PYCARD, RAB2A, RBBP4, RBPMS, RCBTB2, RPS4Y1, RPS5, RRS1, S100P, SDHA, SELENOP, SELENOW, SEMA3C, SEPHS1, SERF2, SET,
SETBP1, SGCE, SH3BP4, SH3GL2, SLC14A1, SLC2A10, SMARCA1, SNX7, SPINK1, SRSF1, SRSF5, ST18, STMN1, SYNC, TAGLN2, TARP, TENT5A, TERF1, TGFBR3, TGIF1, TLE5, TM4SF1, TMEM230, TMPRSS3, TMSB15A,
TNS3, TPM2, TPM4, TRAM1, TRIM22, TRMT5, TSPAN4, TUBB, TUBB3, TUBB4B, TUBB6, TXNIP, TYMS, UGP2, UNG, USP48, ZDHHC13, ZIC1, ZIC3, ZNF207

Down-regulated or lower (245):
ABCA3, ABCB1, ABHD2, ACAT2, ACP5, ADCY3, ADGRF5, AHNAK2, AHSP, ALDOB, ALDOC, AOC1, APOC1, AREG, ARG2, ARMCX3, ASAP2, ASNS, ASXL2, ATF3, ATP1A1, AXL, BBOX1, BCL2A1, BIRC3,
CAST, CCL20, CD14, CD163, CD55, CDCP1, CDH1, CDH6, CEBPB, CHI3L1, CHN1, CHP1, CHST11, CIAO3, CIB1, CLEC7A, CNIH3, CORO1C, CPVL, CRISPLD2, CSPG5, CSTA, CTSK, CTTN, CXCL8,
DDIT3, DDIT4, DENND1B, DIRAS3, DNAJC12, DNM1L, DPEP1, DUSP5, ECM1, EDEM1, EIF4EBP1, ELK3, ELOVL5, EML3, EMX2, ENO2, ENPEP, EPHA4, EPHB2, ESR1, ETV5, F12, FABP1, FAM162A, FJX1,
FOSL2, FXYD2, GALNT14, GALNT3, GATA3, GBP2, GEM, GPR137B, GPRC5A, GRAMD1C, GRIA2, GUCY1A1, GULP1, HAL, HOPX, HOXC6, HSPA4L, HSPA6, IDH2, IDS, IFRD1, IL13RA2, IL1RN, IRF6, ITFG1,
ITGB1BP1, ITGB2, JADE2, JAK2, JCHAIN, KCMF1, KCND3, KCNJ16, KIF14, KRT15, LAMA3, LAMA5, LAMB3, LAMC2, LEF1, LMO2, LPL, LPXN, LRP4, LUM, MAFB, MALL, MAMLD1, MAST2, MCOLN1,
MGP, MMP1, MMP12, MMP7, MMP9, MOCOS, MOXD1, MPZL2, MSLN, MT1F, MT1G, MT1H, MT1HL1, MTHFD2, NAV2, NBPF10, NCAM1, NCF2, NETO2, NEU1, NFAT5, NGRN, NNMT, NOSIP, NOTCH2,
NOTCH2NLA, NPAS2, NPL, NPY1R, NR2F2, NSDHL, NT5E, NUP58, OLFM4, OSBPL8, OXTR, PARD3, PCDH9, PCK2, PCSK1N, PDE8B, PELI1, PHGDH, PHLDA2, PI3, PLA2G2A, PLAC8, PLAT, PLEKHB2, PLIN2,
PLN, PLPPR4, PMAIP1, POLG2, POSTN, PRAME, PRSS3, PRSS8, PSAT1, PTPN3, PTPRO, RAB15, RAMP1, RARRES1, RBP1, RDH11, REG1B, RGS2, RGS4, RNASE6, RRP12, RUBCNL, RUFY3, S100A8, SACS,
SATB2, SCN3A, SEC63, SGCB, SGK1, SH2B3, SHMT2, SIK1, SLC24A3, SLC2A5, SLC30A1, SLC35F2, SLC3A1, SLC5A6, SLC6A8, SLC7A1, SLCO1B3, SOD2, SPP1, SRGN, STAP2, STEAP1, SUSD4, SV2A, TACSTD2,
TCIM, TENM1, TFAP2C, TFRC, TGM2, THBD, TMEM158, TMEM45A, TMOD1, TNFSF10, TPD52L1, TSC22D1, UCHL3, VAV3, VDR, VEGFA, WT1, XPOT, ZNF185, ZNF331

Gene list: SD-6-035-A11
